Gene set: CPC005 A375 24H-manumycin a-10.0
Species: Homo sapiens
Database: Enrichr library LINCS L1000 Chem Pert
Set type: genes differentially expressed after treatment with a drug or compound
Resource: https://clue.io/

Up-regulated or higher (227):
AASS, ABI2, ABR, ACD, ADAMTS8, ADCYAP1, AFF1, AKAP8L, AKR1B1, ALDH3A1, ALG12, AOX1, AQP1, ARHGAP19, ARHGAP28, ARHGAP33, ARHGAP35, ARL4D, ARSD, ATP1B1, ATP2B3, ATP5F1D, ATP5MJ, ATP6V0A2, ATXN2L,
AURKA, BAP1, BCL7C, BRD3OS, BSPRY, BTF3P11, C11orf71, C1orf116, C1QA, C6orf62, CACNA1I, CACNB2, CALHM2, CALU, CCDC59, CCKBR, CCND1, CCND2, CCR9, CD4, CD44, CDK18, CEP104, CFH, CHAC1,
CHD8, CLEC16A, CLIP1, CLN8, CMAS, CRYGB, CSK, CXCR5, CYLD, DCAF11, DDX28, DDX31, DICER1, DLGAP2, DNAH6, DTNA, DTNB, DVL1, DYSF, EI24, ELF5, EN1, EPS8L1, ERG, ERO1A,
ETS1, FNBP1, FOXC2, GAPDH, GNA15, GOLGB1, GPR22, GRM1, GTF2E2, H2BC4, H4C4, HACL2, HAVCR1, HEMK1, HMGA2, HNF4G, HOMER2, HSP90B1, HSPA1L, HSPG2, HSPH1, HUNK, HUS1, IFNGR1, IGHM,
IGLV6-57, IKZF1, IL16, IL27RA, INKA2, INTS9, IPPK, IQCH, ITCH, ITGB1BP1, ITGB5, ITGB6, ITGBL1, ITM2B, ITPR1, JPT2, KAT7, KCND3, KCNQ2, KDM4A, KERA, KHDRBS3, KIF18B, KLHL26, KRT6A,
LAMA1, LAMC3, LAP3, LHX1, LONP2, LOXL2, MAB21L1, MAP4K1, MARS1, MAU2, MBNL1, MDN1, MLEC, MPC2, MPP3, MPZL1, MSX1, NABP1, NCR1, NFKBIB, NOX4, NPDC1, NPEPL1, NPHP4, NPTN,
NPTX1, NR0B2, NR3C1, NR4A2, NREP, NRIP3, ODR4, OGT, OR10H2, P4HA2, PAGR1, PATJ, PCNA, PDLIM4, PGGT1B, PHGDH, PHKA1, PIH1D1, PKLR, PLCB3, PLPBP, PNP, POLR2I, PPFIBP2, PPP1CC,
PPP1R12B, PPP1R14B, PPP2R3B, PRC1, PRCP, PROM1, PRPF18, PRY, PSG3, PTK2B, PTMA, PTPRF, RAD50, RASL12, REEP4, REEP5, RFC5, RPA1, RREB1, RTN3, SGF29, SIGLEC8, SLC27A3, SMNDC1, SPICE1,
STUM, SZRD1, TAF1A, TAF4, TAX1BP1, TBC1D1, TCP10L3, TCP11L1, TG, TGFB2, TJAP1, TLR5, TM4SF1, TXNRD1, UBE2C, UBQLN2, UBR7, UTP14A, VEGFA, WASHC3, XK, YME1L1, ZFAND5, ZNF10, ZNF492,
ZNF512B, ZNF586

Down-regulated or lower (150):
ABCD1 ACTG1 ADCY2 ADGRB3 ADO ADRA2A ADRB3 ALDH7A1 ANGPTL4 APC2 ARF1 ARHGAP25 ARMCX6 ARTN ASAP3 ASF1B ASGR2 ATF7IP ATP6V1D ATXN7L1 BABAM2 BCAT1 BCR BFAR BIRC2
BTC BTF3 C2 CALCB CALM1 CALM3 CASKIN2 CASP2 CCDC33 CCDC40 CD69 CDK2 CEBPE CENPM CEP83 CEP97 CHIC2 CHRNB1 CIAO1 CIB2 CLN3 CLPP CMAHP CMKLR1 COL8A1
COPB2 CPNE6 CPS1 CPS1-IT1 CREBZF CRNN CRYZ CSGALNACT2 CSNK2A1 CSPG4 CYB5R4 CYP1A1 DAG1 DAXX DCAF8 DCK DCP1A DENR DHRS2 DHRS7B DLD DLK2 DNAH3 DNAJC2 DPYD
DRAM1 DSCR4 DUSP3 DYNLL1 EBP EGFR EHMT1 EIF4A1 EMP1 EPHA3 ERAP1 ERG ESPL1 ESS2 EVA1B FAM114A2 FDFT1 FN1 FPGT FXR1 FXYD6 GAA GAB2 GALR3 GAPDH
GHR GINS1 GP2 GPATCH8 GRIN1 H2BC8 HADHB HES1 HHEX HLA-DRA HOXB6 IHH ITGAE KDSR LSR MIR9-1HG MSH6 NFIL3 NISCH NT5DC2 NTRK2 OXCT1 OXSM PEBP1 PIK3R4
POP4 PRB1 PSMC6 PTGER4 PTGS1 PTK2B PUM2 PVRIG RAB11FIP2 RAC2 RADX RMC1 RTN2 SIRT5 ST3GAL5 SUGCT TBC1D31 TMCO1 TNFRSF4 TPD52L2 TSPAN3 UFM1 USP6NL WDR26 ZNF451
